BRD-K50140147_NVP-TAE684_HA1E_24_h_3.33_um
Homo sapiens, Harmonizome dataset LINCS L1000 CMAP Signatures of Differentially Expressed Genes for Small Molecules

Set type: small molecule perturbation
Association: gene-small molecule associations by differential expression of gene following small molecule perturbation
Measurement: gene expression by L1000 assay

Increased expression (151):
1060P11.3, A2M, ABCA8, ADGRG2, AGL, APOL3, ARNT2, ATP2A3, BAMBI, BCL6, BIRC3, BMP2, BST2, BTG1, C1S, C3, CBR3, CCL2, CCL5, CCL8, CCNG2, CD24, CD40, CEBPD, CHI3L1,
CLU, CRYBG1, CSRP1, CX3CL1, CXCL10, CXCL11, CXCL6, CXCL9, DDX3Y, DDX60, DPP4, ECH1, EFNA1, EIF2AK2, EMX2, EPAS1, FABP4, FBLN1, FTH1, GBP1, GBP2, GCH1, GOLGA8H, GRB7, GSDMB,
GSN, H1-2, H2BC12, H2BC12L, H2BC5, HERC5, HERC6, HLA-B, HLA-F, ICAM1, IDO1, IFI27, IFI35, IFI44, IFI44L, IFI6, IFIH1, IFIT1, IFIT3, IFITM1, INA, IRF1, IRF7, IRF9, ISG15,
ISG20, KIF5C, LAMP3, LGALS3BP, LITAF, LOC100505650, LTB, MICB, MX1, MX2, MYH11, NEFH, NFIB, NFKBIA, NKG7, NMI, NNMT, OAS1, OAS2, OAS3, OASL, PARP12, PAX8, PBX3, PCP4,
PDGFD, PEG10, PLAAT4, PLPP3, PLSCR1, PPL, PRAME, PRKAR2B, PRTN3, PSMB8, PSMB9, PTGER4, PTPRO, RAB27A, RAB29, RASSF2, RELB, RIGI, RSAD2, RTN2, RYR1, SCGB1D2, SCGB2A1, SCGB2A2, SEL1L3,
SH3BGRL, SLC2A6, SLC43A3, SNN, SOD2, SP110, STAT1, STOM, SYNE2, TAP1, TAPBP, TCIM, TDRD7, TFPI2, THEMIS2, TNFAIP2, TNFAIP3, TNFSF10, TRIM14, TRIM22, UBA7, UBE2L6, USP18, VCAM1, XAF1,
ZFPM2

Decreased expression (67):
AK4 BHLHE40 BNIP3 BZW1 CCDC86 CCND1 COL1A1 COL5A1 CRIM1 CRLF1 DACT1 DKK1 ELL2 EPHB2 F3 FABP7 FAM171A1 FAT1 FOSL1 FOXD1 GADD45B GUCY1A1 HES1 HSPD1 ID2
IGFBP3 INHBA ITGA6 JCHAIN KDELR2 KLF10 LGALS3 LOX ME1 MICAL2 MOK MYC OAT PDLIM2 PHLDA1 PLOD2 PRSS23 PSPH PYCR1 RGS4 RIOX2 RPN1 RPP40 RRS1 SERPINE1
SERPINE2 SLC16A1 SLC19A2 SLC2A1 SLC4A1 SLC7A5 SUB1 TGFBI THBS1 TMED2 TMEM45A TRAM2 TUBB6 UAP1 VCAN WDR12 WNT5B
